Gene list: Clonidine (hydrochloride)_A549
Species: Homo sapiens
Database: Harmonizome dataset Tahoe Therapeutics Tahoe 100M Perturbation Atlas
Description: Clonidine (hydrochloride) perturbation in A549 cell line (Tahoe Therapeutics)
Set type: drug perturbation
Association: gene-drug perturbation associations by differential expression of gene following drug perturbation
Measurement: gene expression by RNA-seq

Increased expression (100):
- CRIM1 (cysteine rich transmembrane BMP regulator 1)
- PLEC (plectin)
- MYH9 (myosin heavy chain 9)
- ZSWIM6 (zinc finger SWIM-type containing 6)
- HIVEP2 (HIVEP zinc finger 2)
- HNRNPA2B1 (heterogeneous nuclear ribonucleoprotein A2/B1)
- HERC4 (HECT and RLD domain containing E3 ubiquitin protein ligase 4)
- SAMD4A (sterile alpha motif domain containing 4A)
- PPP1R15A (protein phosphatase 1 regulatory subunit 15A)
- ABL2 (ABL proto-oncogene 2, non-receptor tyrosine kinase)
- ASPH (aspartate beta-hydroxylase)
- ARIH1 (ariadne RBR E3 ubiquitin protein ligase 1)
- FMNL2 (formin like 2)
- MCL1 (MCL1 apoptosis regulator, BCL2 family member)
- EGFR (epidermal growth factor receptor)
- DOCK5 (dedicator of cytokinesis 5)
- PLOD2 (procollagen-lysine,2-oxoglutarate 5-dioxygenase 2)
- HNRNPH1 (heterogeneous nuclear ribonucleoprotein H1)
- ALCAM (activated leukocyte cell adhesion molecule)
- MSN (moesin)
- FAM107B (family with sequence similarity 107 member B)
- UBASH3B (ubiquitin associated and SH3 domain containing B)
- AHNAK (AHNAK nucleoprotein)
- DYNC1H1 (dynein cytoplasmic 1 heavy chain 1)
- LMO7 (LIM domain 7)
- INTS6 (integrator complex subunit 6)
- SPTBN1 (spectrin beta, non-erythrocytic 1)
- EXT1 (exostosin glycosyltransferase 1)
- HMGA2 (high mobility group AT-hook 2)
- FLNA (filamin A)
- HSP90B1 (heat shock protein 90 beta family member 1)
- FRMD6 (FERM domain containing 6)
- ST6GAL2 (ST6 beta-galactoside alpha-2,6-sialyltransferase 2)
- SLC35F3 (solute carrier family 35 member F3)
- PITPNC1 (phosphatidylinositol transfer protein cytoplasmic 1)
- THSD4 (thrombospondin type 1 domain containing 4)
- FLNB (filamin B)
- ACTN4 (actinin alpha 4)
- HUWE1 (HECT, UBA and WWE domain containing E3 ubiquitin protein ligase 1)
- SMAD3 (SMAD family member 3)
- SLC38A2 (solute carrier family 38 member 2)
- DSCAM (DS cell adhesion molecule)
- RND3 (Rho family GTPase 3)
- AKAP13 (A-kinase anchoring protein 13)
- SRGAP1 (SLIT-ROBO Rho GTPase activating protein 1)
- SPTAN1 (spectrin alpha, non-erythrocytic 1)
- PRKCA (protein kinase C alpha)
- PDLIM5 (PDZ and LIM domain 5)
- SHB (SH2 domain containing adaptor protein B)
- DCBLD2 (discoidin, CUB and LCCL domain containing 2)
- GOLGB1 (golgin B1)
- ERRFI1 (ERBB receptor feedback inhibitor 1)
- MYO10 (myosin X)
- MKLN1 (muskelin 1)
- IQGAP1 (IQ motif containing GTPase activating protein 1)
- USP53 (ubiquitin specific peptidase 53)
- CTBP2 (C-terminal binding protein 2)
- TRIO (trio Rho guanine nucleotide exchange factor)
- ATP2B1 (ATPase plasma membrane Ca2+ transporting 1)
- PALM2AKAP2 (PALM2 and AKAP2 fusion)
- HNRNPA1 (heterogeneous nuclear ribonucleoprotein A1)
- HNRNPU (heterogeneous nuclear ribonucleoprotein U)
- GOLGA3 (golgin A3)
- AADAC (arylacetamide deacetylase)
- PPP6R3 (protein phosphatase 6 regulatory subunit 3)
- AKAP12 (A-kinase anchoring protein 12)
- ERN1 (endoplasmic reticulum to nucleus signaling 1)
- MED13 (mediator complex subunit 13)
- ANKRD11 (ankyrin repeat domain 11)
- MYOF (myoferlin)
- ACTN1 (actinin alpha 1)
- EZR (ezrin)
- CSNK1A1 (casein kinase 1 alpha 1)
- MACF1 (microtubule actin crosslinking factor 1)
- GPATCH2L (G-patch domain containing 2 like)
- HNRNPC (heterogeneous nuclear ribonucleoprotein C)
- DST (dystonin)
- PEAK1 (pseudopodium enriched atypical kinase 1)
- SRRM2 (serine/arginine repetitive matrix 2)
- SMYD3 (SET and MYND domain containing 3)
- SPSB1 (splA/ryanodine receptor domain and SOCS box containing 1)
- LIMCH1 (LIM and calponin homology domains 1)
- VCL (vinculin)
- RASAL2 (RAS protein activator like 2)
- TBC1D8 (TBC1 domain family member 8)
- NDEL1 (nudE neurodevelopment protein 1 like 1)
- ASAP1 (ArfGAP with SH3 domain, ankyrin repeat and PH domain 1)
- KANK1 (KN motif and ankyrin repeat domains 1)
- KIRREL3 (kirre like nephrin family adhesion molecule 3)
- NABP1 (nucleic acid binding protein 1)
- SHANK2 (SH3 and multiple ankyrin repeat domains 2)
- ZNF638 (zinc finger protein 638)
- TNS1 (tensin 1)
- SEPTIN9 (septin 9)
- TEAD1 (TEA domain transcription factor 1)
- SIPA1L3 (signal induced proliferation associated 1 like 3)
- AGO2 (argonaute RISC catalytic component 2)
- BRD2 (bromodomain containing 2)
- EFNA5 (ephrin A5)
- SEMA3C (semaphorin 3C)

Decreased expression (100):
GAPDH SERPINE1 PDE4D FTH1 IGFBP4 CYP24A1 FTL IGFBP3 CA12 FNDC3B NDRG1 STAT1 HIF1A OSMR ARHGAP26 NAMPT POTEF LDHA ERO1A VIM MT2A AKR1C2 HMGA1 USP3 GPRC5A
RIN2 TMSB10 PTPRJ KRT81 RPS16 PDE10A NCOA7 PAPPA GPCPD1 DDX60L VEZT RPS6 RPLP1 GPRIN3 UBC TXNRD1 PFN1 ACTG1 ZNF292 TFPI AXL NRP1 TBK1 RPS24 KCTD9
BHLHE40 S100A6 PARP14 FA2H PTBP3 BTG1 RB1CC1 MT1X AGFG1 ARL5B TGFBI RTN4 TGM2 PGK1 TKT LOC112694756 TMEM165 BIRC6 RBPJ FGD6 LDHB CD68 KRT7 PNPT1 BIRC3
PLSCR1 ZFP36L1 CMIP RNF24 PDE4B ROBO1 MAP3K2 RPL35A DENND4C AOPEP SERPINB1 MYADM COXFA4L3 RPL12 NRIP1 RPLP0 STC1 TAPBP MAP1B SKAP2 NPEPPS ALDH1A1 SLC25A37 RPS13 DGKD
